Gene set: SODIUM PYRUVATE 23662274 mouse GSE5497 sample 3565
Species: Mus musculus
Database: Enrichr library Drug Perturbations from GEO
Study: GSE5497
Set type: genes differentially expressed after treatment with a drug or compound
Resource: http://www.ncbi.nlm.nih.gov/geo/

Up-regulated or higher (177):
Actb Actg1 Aga Ak1 Ank Ankrd1 Anxa2 Anxa8 Aqp5 Arpc1b Asb5 Atp6v1g1 Bax Bgn Cav1 Ccl2 Ccl7 Ccn2 Ccng1 Cd9 Chchd2 Chrna1 Cited2 Cnn2 Col6a3
Cox6c Crip1 Crip2 Cryab Csf1 Cst3 Cyb5r3 Dusp1 Dynap Ecm1 Eef1a1 Eno1b Ephx1 Esd Fat1 Fau Fhl2 Fn1 Fstl1 Fth1 Ftl1 Ftl2-ps Gapdh Gm10335 Gm12481
Gm13430 Gm16374 Gm4076 Gm5526 Gm5805 Gm8225 Gpx1 Gpx4 Gpx8 Grem1 Gsta1 Gsta4 Hax1 Hcfc1r1 Hmga1b Hmga2 Hmox1 Hspa1b Hspb1 Hspb6 Htra1 Dap Id1 Ifi27 Ifitm3
Igfbp2 Igfbp6 Igfbp7 Ikbkg Itm2c Laptm4a Lgals1 Lgals3 LOC100044627 LOC100048552 LOC630855 Lox Ly6a Ly6e Mrps6 Msn Psap Myl6 Nbdy Ndrg4 Neat1 Nme2 Npc2 Oaz1-ps Id3
Pcolce2 Pdpn Pebp1 Phlda3 Pkm Pld3 Popdc3 Ppia Prl2c3 Prrx2 Ptgr1 Ptgs1 Rack1 Rpl10 Rpl12 Rpl13 Rpl17-ps10 Rpl18a Rpl19 Rpl23 Rpl23a Rpl26 Rpl27a Rpl3 Rpl31-ps12
Rpl31-ps17 Rpl34 Rpl35a Rpl36a Rpl37a Rpl39-ps1 Rpl4 Rpl41 Rpl6 Rpl7a Rpl8 Rpl9 Rplp0 Rplp1 Rplp2 Rps14 Rps15 Rps16-ps2 Rps17 Rps18 Rps18-ps6 Rps2 Rps21 Rps23 Rps26
Rps28 Rps3a1 Rps4x Rps5 Rps6-ps4 Rps7 Rpsa S100a11 S100a4 Sat1 Serpinb6a Serpinb9b Serpine1 Serpinf1 Sgk1 Spp1 Srpx2 Thbs1 Timp1 Timp2 Tmsb4x Tpt1 Tsc22d1 Tuba1b Ubb-ps
Uba52 Vim

Down-regulated or lower (423):
Srsf2, Sarnp, Pdlim3, Myom2, Fnbp1l, Fabp5, Prelid1, Rpl22, Eif2s3x, Polr1d, Slc25a24, Bnip3, Vps35, Shcbp1, Hmgb1, Eif4b, Ndufs8, Amd1, Tbca, Magoh, Ldha, Ankrd13a, Tmem109, Psma5, Cs,
Eif5a, Mef2a, Sem1, Rpl14, Srsf6, Csde1, Prmt1, Prdx4, Anxa4, Rab6a, Svbp, Capza1, Dync1i1, Pbrm1, Mid1ip1, Mad2l1, Fkbp3, Cct8, Rpl22l1, Iqschfp, Ndufv2, Nap1l1, Hmgb2, Fkbp1a, Psma7,
Pabpc4, Hnrnpk, H2az1, Pfdn6, Eif3f, 3000002C10Rik, Tnnc2, Gm14419, Txndc17, Myog, Insig1, Scd1, Hmgn3, Sertad4, Capza2, Dhx15, Pls3, Snrpd2, Stt3b, GM3601, Krt80, Cks1b, Ywhah, Rap1a, Klhl30,
Aco1, Sfpq, Dazap2, Chrnb1, F2r, Sap30, H3f5, Lsm5, Fh1, Rrs1, Calm1, Vdac2, Gdi2, Psmc2, Actn3, Cd164, Gm11847, Kras, Derl1, Cdh15, Rpl36al, Ywhab, Ddx5, Cyb5b, Atp5mj,
Hspa5, Tshz1, H1f0, Ppp1ca, Gcsh, Hpf1, H19, Serf2, Six1, Ddx3x, Paics, Wasf2, Gm2223, Uqcrfs1, Atp5f1c, Tdg, Bzw1, Tmem123, Ube2e1, Psmb4, Rps27rt, Chtop, Rpl7, Lbr, Hmgb3,
Lsp1, Eif3e, Rpl10a, Myl1, Uba2, Pabpn1, Ctdsp2, Lasp1, Golga7, Tmx1, Mex3b, Cnbp, Atp5pb, Tubb2b, Slc16a1, Mmadhc, Cd44, Snrpd1, Pip4p2, Anp32b, Sh3bgrl, Snrnp27, Ptges3, Map1lc3a, Cnn3,
Poldip3, Cbfb, Gtf2e2, Rhob, Tubb2a-ps2, Tma7, Ddx17, Hnrnpu, Gatm, C78339, Myadm, Oaz1, Vapa, BC094435, Uqcrc2, Dyrk2, GM19420, Uba3, Tspan14, Hdac1, Serinc1, Psmd12, Srsf3, Atp5f1a, Psma2,
Nsfl1c, Purb, Ube2v1, Wfs1, Aldoa, Cstf2t, Errfi1, Ndufb5, Ppp1cb, Snrpf, Ptpn12, Cct2, GM20309, Eif1, Med30, Rhoa, C1qtnf3, Slc2a1, Hmgn1, RAB1, Psmc3, Scd2, Slc7a5, Dazap1, Rnaset2a,
Kpna2, Lsm3, Canx, Ddx39a, Raph1, Hacd1, Cacybp, Septin7, Ybx3, Vbp1, Rheb, Manf, Fdps, Hsp90b1, Hpcal1, Tspo, Ywhaq, GM20253, Washc5, Hnrnpul1, Cct6a, Clic4, Atp2b1, Sh3glb1, Ciao2a,
Tuba4a, Ctbp1, Mymk, Ppp4r1, Banf1, Acta1, Birc5, Ivns1abp, Mcm7, Tomm5, Nme1, Gm5643, Dek, Psmb7, Eif3b, Atp5me, ADSS, Atp6v0c, Cdca8, Pclaf, Dipk2a, Mknk2, Ube2d1, Hnrnpa3, Gpc1,
Ppic, Fcf1, Gm8203, Tceal8, Cnep1r1, Gm9790, Atp6v1f, Atp5pd, Erh, Sec61g, Ttn, Nptn, Hnrnpa2b1, Wsb1, Hmgn2-ps1, Npm1, Myf5, Col3a1, Ldlrad3, Slc30a4, Psmd8, Sqle, U2af1, Set, Timm17a,
Mettl9, Pdlim4, Snx17, Uqcrb, Phlda1, Tubb6, Bmi1, Cyc1, Sumo1, Sema3e, Egr1, Taf9-ps, Gm2710, Mki67, Psmd14, Sptan1, Vcl, H3f3a, Vdac3, LOC100504949, Hnrnpa1, Rpl14-ps1, Magt1, Tpm2, Mdh2,
Ackr3, Itga7, Mamdc2, Ywhae, Tnni1, Xbp1, Adnp, Gm19579, Mt2, Tceal9, Peg3, Cks2, Hmgcs1, Zbtb18, Psma4, Adgre5, Lsm4, Atp5mf, Strn3, Lamtor5, Snrpg, Synpo2l, Cct5, Chsy1, Anxa5,
Mob4, Jpt1, Srsf7, Cd200, Trappc8, Myo18a, Snrpe, Atp5mk, Ly6c1, Hnrnph2, Cfl2, Pkia, Cct7, Cd82, Mtch1, Vgll2, Nefl, Tmem64, Tmem256, Acot10, Ssr2, Actc1, Hnrnpa0, Eif4a2, Tdg-ps,
Psat1, Olfml2b, Tnnc1, Armcx2, Cox17, Gm3150, Ndufs2, Babam1, Tomm20, Gpi1, Apex1, Clcn5, Ppid, Hspa9, Nars1, Serpinh1, Mt1, Pfkl, Anp32e, Itga6, Rps13, Ezr, Slc25a5, Pgam1, Ect2,
Ralb, Cycs, Smc4, Abracl, Pdcl3, Eif3j1, Tmed2, Hnrnpm, Nucleolin, Srp68, Cdc20, Marcks, Tpi1, Klf4, Rbbp7, Blnk, Pcbp1, Zranb2, Acsl4, Tubb2a, Sema3c, Rpn1, Snu13, Tnnt2, GM19558,
Eif3a, Cox5a, Jpt2, Eif3i, Cavin2, Qki, Tcp1, Eif2s2, Eif5, Supt16, Srsf1, Pacsin2, Mylpf, Rad21, H2ac23, Skp1, Slc29a1, Lamp2, Psmc6, Morf4l1, Tjp1, Dis3, Dbi
